CPC010 VCAP 24H-homoveratrylamine-10.0
Homo sapiens, Enrichr library LINCS L1000 Chem Pert

Set type: genes differentially expressed after treatment with a drug or compound
Resource: https://clue.io/

Up-regulated or higher (7):
- ABCF3 (ATP binding cassette subfamily F member 3)
- ARID1A (AT-rich interaction domain 1A)
- CYP51A1 (cytochrome P450 family 51 subfamily A member 1)
- EGFR (epidermal growth factor receptor)
- ERBIN (erbb2 interacting protein)
- HLTF (helicase like transcription factor)
- KLHL26 (kelch like family member 26)

Down-regulated or lower (19):
AKAP9, ALOX5AP, ANK2, ATP2C1, CCL18, CD8B, DLEC1, EPS8L1, IGF2R, LST1, OGT, PKP3, PNOC, RETREG2, RFPL2, RIMS2, RNMT, SLC38A6, TEF
